LJP006 SKBR3 24H-celastrol-10
Homo sapiens, Enrichr library LINCS L1000 Chem Pert

Set type: genes differentially expressed after treatment with a drug or compound
Resource: https://clue.io/

Up-regulated or higher (101):
- AAMDC (adipogenesis associated Mth938 domain containing)
- ADH1B (alcohol dehydrogenase 1B (class I), beta polypeptide)
- AK4 (adenylate kinase 4)
- AKR1B1 (aldo-keto reductase family 1 member B)
- ANPEP (alanyl aminopeptidase, membrane)
- AOC1 (amine oxidase copper containing 1)
- ATP6V0E1 (ATPase H+ transporting V0 subunit e1)
- BEX1 (brain expressed X-linked 1)
- BMP2 (bone morphogenetic protein 2)
- BTG2 (BTG anti-proliferation factor 2)
- C6orf62 (chromosome 6 open reading frame 62)
- CACNA1A (calcium voltage-gated channel subunit alpha1 A)
- CADM1 (cell adhesion molecule 1)
- CAV1 (caveolin 1)
- CCL5 (C-C motif chemokine ligand 5)
- CD3D (CD3 delta subunit of T-cell receptor complex)
- CES2 (carboxylesterase 2)
- CFLAR (CASP8 and FADD like apoptosis regulator)
- CHL1 (cell adhesion molecule L1 like)
- CHN2 (chimerin 2)
- COL1A2 (collagen type I alpha 2 chain)
- CSRP2 (cysteine and glycine rich protein 2)
- CXCL2 (C-X-C motif chemokine ligand 2)
- CXCL3 (C-X-C motif chemokine ligand 3)
- CXCL8 (C-X-C motif chemokine ligand 8)
- DEPTOR (DEP domain containing MTOR interacting protein)
- DUSP1 (dual specificity phosphatase 1)
- EAPP (E2F associated phosphoprotein)
- EED (embryonic ectoderm development)
- EIF5A (eukaryotic translation initiation factor 5A)
- ERBB4 (erb-b2 receptor tyrosine kinase 4)
- EXPH5 (exophilin 5)
- FHL1 (four and a half LIM domains 1)
- GBP1 (guanylate binding protein 1)
- GNAI1 (G protein subunit alpha i1)
- GPM6B (glycoprotein M6B)
- H2BC5 (H2B clustered histone 5)
- H2BC8 (H2B clustered histone 8)
- HOXB2 (homeobox B2)
- IDO1 (indoleamine 2,3-dioxygenase 1)
- IFITM1 (interferon induced transmembrane protein 1)
- IFITM2 (interferon induced transmembrane protein 2)
- IFITM3 (interferon induced transmembrane protein 3)
- IFRD2 (interferon related developmental regulator 2)
- IGFBP7 (insulin like growth factor binding protein 7)
- IGLV2-23 (immunoglobulin lambda variable 2-23)
- KCTD14 (potassium channel tetramerization domain containing 14)
- KLF10 (KLF transcription factor 10)
- LGR5 (leucine rich repeat containing G protein-coupled receptor 5)
- LRRC17 (leucine rich repeat containing 17)
- MARCHF6 (membrane associated ring-CH-type finger 6)
- MATN2 (matrilin 2)
- MECOM (MDS1 and EVI1 complex locus)
- MEF2C (myocyte enhancer factor 2C)
- MFAP5 (microfibril associated protein 5)
- MINDY1 (MINDY lysine 48 deubiquitinase 1)
- MMP1 (matrix metallopeptidase 1)
- MT1E (metallothionein 1E)
- MT1F (metallothionein 1F)
- MT1G (metallothionein 1G)
- MT1H (metallothionein 1H)
- MT1HL1 (metallothionein 1H like 1)
- MT1X (metallothionein 1X)
- MXRA7 (matrix remodeling associated 7)
- NR4A2 (nuclear receptor subfamily 4 group A member 2)
- PAK1 (p21 (RAC1) activated kinase 1)
- PIK3R1 (phosphoinositide-3-kinase regulatory subunit 1)
- PLBD1 (phospholipase B domain containing 1)
- PROM1 (prominin 1)
- PRPF4 (pre-mRNA splicing tri-snRNP complex factor PRPF4)
- PRR7 (proline rich 7, synaptic)
- PSIP1 (PC4 and SRSF1 interacting protein 1)
- PSPH (phosphoserine phosphatase)
- PTGS1 (prostaglandin-endoperoxide synthase 1)
- RBP1 (retinol binding protein 1)
- RCBTB2 (RCC1 and BTB domain containing protein 2)
- ROBO1 (roundabout guidance receptor 1)
- S100A2 (S100 calcium binding protein A2)
- SERPINF1 (serpin family F member 1)
- SGCB (sarcoglycan beta)
- SNAP25 (synaptosome associated protein 25)
- STC1 (stanniocalcin 1)
- STC2 (stanniocalcin 2)
- TAGLN (transgelin)
- TBC1D9B (TBC1 domain family member 9B)
- TGFB1I1 (transforming growth factor beta 1 induced transcript 1)
- THBS4 (thrombospondin 4)
- TLE2 (TLE family member 2, transcriptional corepressor)
- TMEM260 (transmembrane protein 260)
- TNC (tenascin C)
- TNFSF10 (TNF superfamily member 10)
- TNNT1 (troponin T1, slow skeletal type)
- TPM2 (tropomyosin 2)
- TRBC1 (T cell receptor beta constant 1)
- TSPAN1 (tetraspanin 1)
- TSPAN6 (tetraspanin 6)
- TXNIP (thioredoxin interacting protein)
- WFDC2 (WAP four-disulfide core domain 2)
- XIST (X inactive specific transcript)
- ZIC1 (Zic family zinc finger 1)
- ZNF91 (zinc finger protein 91)

Down-regulated or lower (63):
CLU, B4GALT5, KRT6B, PDHX, HSPA1A, KAZN, CKS1B, CDC42, RUFY3, MDH2, EIF4A1, RRM2, SREBF1, ARHGAP29, CDK1, NPY1R, TM4SF1, FGFR2, TM9SF3, CPNE3, TXNRD1, BGN, JPT2, CLTC, TFRC,
CSE1L, DHCR24, HEATR1, TFAP2C, FASN, MSMB, AKR1B10, CD59, KRT7, MCAM, LIMCH1, NKX3-1, INHBB, TACSTD2, UBE3C, SOX9, CACNA1D, MMP7, TBX2, S100A9, CYP1B1, PBX1, NR2F2, PNP, ATP1A1,
ZMIZ1, SCD, HSPA8, GDI2, SPINT2, SHC1, DNAJC12, BLTP2, NBN, ABLIM1, CALU, ALCAM, ANXA7
